# CPC009 A549 24H-BRD-K02646507-10.0

Organism: Homo sapiens
Source: Enrichr library LINCS L1000 Chem Pert
Set type: genes differentially expressed after treatment with a drug or compound
Resource: https://clue.io/

Up-regulated or higher (61):
- ACLY (ATP citrate lyase)
- ACSF2 (acyl-CoA synthetase family member 2)
- ADAMTS8 (ADAM metallopeptidase with thrombospondin type 1 motif 8)
- ADRA1A (adrenoceptor alpha 1A)
- ARHGAP19 (Rho GTPase activating protein 19)
- ARHGAP22 (Rho GTPase activating protein 22)
- ARHGAP28 (Rho GTPase activating protein 28)
- ARHGDIA (Rho GDP dissociation inhibitor alpha)
- ASCC3 (activating signal cointegrator 1 complex subunit 3)
- ATP6V1E1 (ATPase H+ transporting V1 subunit E1)
- ATP8B2 (ATPase phospholipid transporting 8B2)
- BNIP3 (BCL2 interacting protein 3)
- CARD8 (caspase recruitment domain family member 8)
- CCKAR (cholecystokinin A receptor)
- CETN3 (centrin 3)
- CLDND1 (claudin domain containing 1)
- CNPPD1 (cyclin Pas1/PHO80 domain containing 1)
- COLEC12 (collectin subfamily member 12)
- CRHR2 (corticotropin releasing hormone receptor 2)
- DPYSL4 (dihydropyrimidinase like 4)
- DYRK2 (dual specificity tyrosine phosphorylation regulated kinase 2)
- ECPAS (Ecm29 proteasome adaptor and scaffold)
- ENTPD4 (ectonucleoside triphosphate diphosphohydrolase 4)
- ESR1 (estrogen receptor 1)
- FAM50A (family with sequence similarity 50 member A)
- GNG5 (G protein subunit gamma 5)
- GNL3L (G protein nucleolar 3 like)
- HINT1 (histidine triad nucleotide binding protein 1)
- HMOX1 (heme oxygenase 1)
- IL16 (interleukin 16)
- ITFG2 (integrin alpha FG-GAP repeat containing 2)
- ITGA4 (integrin subunit alpha 4)
- ITSN1 (intersectin 1)
- KBTBD11 (kelch repeat and BTB domain containing 11)
- KCNJ12 (potassium inwardly rectifying channel subfamily J member 12)
- KCNK5 (potassium two pore domain channel subfamily K member 5)
- KIAA0319L (KIAA0319 like)
- KIRREL1 (kirre like nephrin family adhesion molecule 1)
- KPNB1 (karyopherin subunit beta 1)
- KRT31 (keratin 31)
- LAX1 (lymphocyte transmembrane adaptor 1)
- LIMCH1 (LIM and calponin homology domains 1)
- MAP2K2 (mitogen-activated protein kinase kinase 2)
- MTMR4 (myotubularin related protein 4)
- NCKAP1 (NCK associated protein 1)
- NCR3 (natural cytotoxicity triggering receptor 3)
- NOP14-AS1 (NOP14 antisense RNA 1)
- NQO2 (N-ribosyldihydronicotinamide:quinone dehydrogenase 2)
- NRXN2 (neurexin 2)
- OGT (O-linked N-acetylglucosamine (GlcNAc) transferase)
- PRL (prolactin)
- RBM23 (RNA binding motif protein 23)
- RBPMS (RNA binding protein, mRNA processing factor)
- RPAIN (RPA interacting protein)
- RTN3 (reticulon 3)
- TAF7L (TATA-box binding protein associated factor 7 like)
- TNK2 (tyrosine kinase non receptor 2)
- TRIM3 (tripartite motif containing 3)
- ULK2 (unc-51 like autophagy activating kinase 2)
- VIPAS39 (VPS33B interacting protein, apical-basolateral polarity regulator, spe-39 homolog)
- ZNF365 (zinc finger protein 365)

Down-regulated or lower (142):
REX1BD, HMBS, KHDC4, GALNT3, ARID1A, CDC27, ATP9B, HMGCR, CDC14A, MISP, SLC37A4, CHD7, CYP4A11, DMP1, DNTTIP2, EHMT1, ARTN, ZNF783, C6orf47, CCNL1, PGRMC1, GATA4, ZNHIT2, RXYLT1, B9D2,
ADM, B2M, FST, HGFAC, EID1, TMEM109, BLVRA, BABAM2, TPD52L2, CPNE6, ABCC8, CYB561, ATP2C1, PSME2, TSKU, PRKACA, FOXD2, ITGB5, NPC1, BZW1, ANKRD12, DNAJC6, FMO2, CACNB1, DNAJC4,
RBM6, COL8A1, CAPN10, KAT6A, LOC100287387, AOAH, LAMA3, LDAH, CCL5, ADAM28, SGF29, DPYD, CRY2, CDK1, AKR1C1, ALOXE3, ADSS2, CYB5B, DNAH17, CCDC6, ZNF821, CASP3, AKAP13, STAMBP, ELAVL1,
IL1B, CCHCR1, IKBKE, BCKDK, PSME3IP1, AGK, PCLAF, ZNF83, ADGRB1, RAC2, BAHD1, FTSJ1, CAPRIN1, MNAT1, FKBP15, DTX3, GNAS, MAPKBP1, MMP1, LAGE3, ABCG1, CHD8, HNRNPH2, DBP, FRZB,
DYNLL1, ARSL, FPR2, AAK1, ARHGEF17, APOE, PRB1, FEZ2, PUM2, PTGDR, CSF2RA, LIN7A, DCP1A, ACAP1, C2, MAMLD1, PGAP4, RNMT, ATP6V1C1, SATB1, STX1A, CENPN, GAS1, INPP1, PLA2G4A,
RBM15B, NPRL2, BCL10, GULP1, DHRS2, EIF4B, CCDC33, BCL6, FBXO9, RAB3GAP1, HK1, CAPNS1, BEND5, DCPS, CCDC40, TEAD3, DNAJC12
